PAK3 knockdown 96h HT29
Homo sapiens, Enrichr library L1000 Kinase and GPCR Perturbations

Set type: genes differentially expressed after knockdown, knockout, mutation or overexpression of the named gene
Resource: https://clue.io/

Up-regulated or higher (300):
A2M, ABCC5, ACADSB, ACAN, ACRV1, ADAM30, ADARB2, AFF3, AGRN, AGTR2, ALMS1, AP4E1, APOC3, ARPC5L, ASCL3, ASIC1, ASMTL-AS1, ATN1, ATP7B, B3GAT1, B4GALT3, BARX1, C1QL1, C22orf31, CACNA1F,
CACNA1I, CACTIN, CALM3, CAMK1D, CCT8L2, CD180, CD22, CD47, CDH7, CDK9, CDYL, CEACAM3, CEACAM6, CELF3, CEP290, CEP41, CETN1, CFHR5, CHRNG, CIAO1, CLCNKB, CNPPD1, COQ8B, CPSF6, CPVL,
CRHBP, CROCC, CRX, CRYBB1, CRYBB3, CTAG2, CYP11B2, DCAF10, DCAF15, DGCR11, DHRS7, DHX34, DLEU1, DLG2, DLGAP2, DNAJC4, DOK3, DOP1B, DSCAM, DUSP9, DVL2, DYRK4, EBLN2, EFCC1, EHMT1,
ELL, EMX1, ENTREP2, EPHA1, EXOSC2, FAM13C, FAM204A, FAM89B, FARS2, FBXW10B, FFAR3, FGF16, FGF22, FNBP1, FZD9, G3BP1, G6PC2, GABBR1, GABRB2, GABRQ, GDF11, GFER, GHSR, GLP2R, GML,
GNAT1, GNB1L, GNL1, GPATCH3, GPR137, GPR162, GPR173, GPR3, GREB1L, GRIK3, GRM2, GSTM1, GSTM2, GTF2E2, H2AC4, HDLBP, HHEX, HIVEP3, HLA-DOB, HLA-DRA, HRG, HRH4, HS3ST3B1, HTN1, HTR7,
IAPP, IFI35, IFNA21, IL9R, INCENP, IPPK, ITGB3BP, ITIH4, JAK3, KCNJ5, KCNK10, KCTD17, KIF5C, KIR2DL1, KLHL28, KNL1, KREMEN2, KRT32, KRT38, LARS2, LETM1, LINC00588, LINC00597, LOC399904, LOC441601,
LOC729164, LOC92249, LPO, LRRC3, LYL1, MAP2K7, MAPK8IP1, MAPKAPK2, MAS1, MC2R, MED12, MED9, MFN1, MICAL3, MISP, MLNR, MOK, MR1, MSI1, MTMR10, MTNR1A, MUSK, MYCL, MZF1, MZT2B,
NGDN, NGRN, NKX3-1, NOP2, NPAP1, NPC1, NR2E1, NR5A1, NXPH4, NYX, OPRD1, OPRL1, OR10C1, OR12D3, OR1E1, OR2H1, OR2S2, OR7A10, OR7A5, OR7E19P, P2RY4, PAFAH2, PARP8, PART1, PDCD2,
PDX1, PHACTR1, PLEKHA2, PNMA3, POFUT2, POLR3E, PON1, POU2F1, POU3F3, PPDPF, PPIA, PPIL6, PRIM2, PRKAG2, PRKCE, PRSS50, PRX, PSMF1, PURG, PYGO1, RAB6B, RABEP2, RABL6, RACK1, RBM41,
RBMY2FP, RING1, RNF123, RNF126, RORB, RPL18, RPL39, RPS2P45, RREB1, RRP9, RUNX1, RXFP3, SARDH, SEMA6B, SHOX, SIGLEC8, SIM2, SLC22A7, SLC25A1, SLC25A22, SLC26A1, SLC26A2, SLC6A5, SLC6A9, SLC9A2,
SLITRK3, SMR3B, SPACA1, SPO11, SSTR3, STXBP5L, SYNDIG1, TACR1, TAF9B, TBC1D13, TCP11, THOC6, THUMPD1, TMEM161A, TMEM8B, TNFRSF4, TPT1P8, TRAPPC3, TRPC7, TSEN2, TSKS, TSR1, TSR2, TTLL5, TTTY2,
TUBB6, TUBB7P, TUSC2, UMPS, UNC45A, URB1, USB1, VCPIP1, VPS35L, WDR4, WIZ, WNT6, WWOX, XAB2, XPOT, YLPM1, ZC3H3, ZNF174, ZNF175, ZNF205-AS1, ZNF446, ZNF471, ZNF549, ZNF550, ZNF780B

Down-regulated or lower (300):
ABCD1, ABCD3, ABCG4, ABHD17A, ACSL3, ADAM20, ADAM22, AIMP1, AKAP4, ALG5, ANK2, APOE, APOOL, APPBP2, ARCN1, ARFGEF2, ARHGAP1, ARHGAP19, ARL1, ASPA, ATF2, ATP5F1B, ATP6AP1, AVL9, B3GALNT1,
BAG1, BEST2, BICRAL, BRCC3, C11orf58, CAAP1, CACNA1A, CACNA1G, CALM1, CAMKMT, CATSPERB, CAVIN3, CCDC87, CD36, CD48, CDK11A, CEP131, CFAP46, CFL1, CGGBP1, CHMP4A, CIDEA, CIDEC, CMPK1, COL4A4,
COLEC10, CPM, CSRP1, CTSC, CYB561, CYP2R1, CYP4F12, CYTL1, DDR2, DNAJB12, DRC8, E2F1, EFR3B, EIF4G2, ELN, EN2, EPHA5, ETV7, EWSR1, FAIM2, FAM107A, FAM149B1, FAM66D, FCF1, FEV,
FGF23, FICD, FKBPL, FMR1, FRY, FUBP1, FUT2, GAN, GATA3, GDAP2, GGA3, GHR, GLRA2, GMEB2, GNPDA1, GOSR2, GPM6A, GRM1, GSTT4, GTPBP4, H2BC9, H3-3B, HACD3, HERC3, HEXA-AS1,
HNRNPH3, HOXD10, HSPB1, HTR1A, HUS1, HYAL4, IDH3G, IFIT1, IFIT2, IFT52, IGHMBP2, IKZF5, INO80D, IRAK1, IRS4, KCNC3, KIAA1661, KIF2A, KIFBP, KLHL22, KLK14, KPTN, KRIT1, LARP4B, LBR,
LEP, LIMK1, LOC51145, LSM3, LTA4H, MAP2K4, MAP3K10, MAP3K5, MAP3K6, MAPK3, MAPKAPK5, MBD4, MED17, MED8, MEF2D, MINAR1, MINDY3, MITF, MORF4L1, MOSPD2, MROH9, MRPS16, MRPS7, MTA2, MTHFR,
MTMR1, MTO1, MUC8, MYEF2, MYOD1, MYOF, NAAA, NCAPD3, NDRG4, NDUFA3, NECTIN1, NENF, NIPAL3, NKX2-5, NLE1, NOL8, NOS3, NPPB, NR3C2, NRAS, NRF1, NSDHL, NSL1, NTRK3, NUMB,
NUP85, OGFRL1, OR12D2, OSM, OVOL2, PADI1, PALS2, PAPPA, PCNA, PDE11A, PDLIM5, PDS5B, PDZK1, PEAK1, PELO, PEX7, PGAM2, PIGA, PIK3C3, PIK3IP1, PIK3R4, PIP, PITPNB, PLEKHH3, POGK,
POLA1, POLR2B, POPDC2, POR, PPIG, PPP1R8, PPP2R2D, PPY2P, PRORP, PSIP1, PSMA1, PSMD5, PTPN21, PTPRG, PUM3, RB1CC1, RBMS3, RBPJL, RER1, RETREG3, RFC3, RFNG, RHOBTB1, ROR1, RPIA,
RPL13A, RPL3L, RPL9, RPS10, RPS18, RPS24, RPS4X, SALL1, SCNN1A, SCYL3, SDAD1, SEC23IP, SEMA3B, SEMA4A, SEPTIN11, SHH, SKP1, SLAMF7, SLC10A3, SLC13A2, SLC22A17, SLC25A13, SLC25A14, SLC41A3, SLC8A1,
SLPI, SMARCD3, SMG6, SMTN, SMYD3, SOX30, SRRM1, SRSF10, SSR4, STAG2, STX11, STX17, TALDO1, TARDBP, TDRD3, TES, TMEM184C, TMEM242, TMEM254, TMEM33, TOGARAM1, TP53, TPT1, TRAC, TRBV10-2,
TRGV5, TRO, TRPV5, TUSC3, TYRO3, UBE2N, UBP1, UFSP2, UGDH, UTP18, VDAC1, VSIG10, WASL, WBP4, WNT2, WSB1, WWC2, ZBTB18, ZC3HAV1, ZMYM1, ZNF185, ZNF264, ZNF623, ZNF771, ZWILCH
